Organism: Mus musculus
Source: Enrichr library RummaGEO DrugPerturbations 2025
Set type: genes differentially expressed after treatment with a drug or compound
Resource: https://rummageo.com/

Up-regulated or higher (5):
Ncbp1, B3galnt2, Ube2w, Scand1, Dcun1d5

Gene list: GSE180951 7 V 3 BLEOMYCIN MOUSE
Study: GSE180951
